Ampk Naïve Pluripotency Hs GSE92725 2
Homo sapiens, Enrichr library RNAseq Automatic GEO Signatures Human

Study: GSE92725
Set type: genes differentially expressed between conditions of a GEO RNA-seq study

Up-regulated or higher (250):
ABCC2, ABCD1, ABCG2, ABLIM1, ABR, ADAM19, ADNP2, ADTRP, AGAP1, AGL, AGPAT2, AIRE, AK4, AMMECR1, ANKRD33B, ANXA1, ANXA2, ASAP1, ATAD3B, ATG9B, ATP11A, ATP1B1, ATXN7L3B, B3GNT7, B4GALNT3,
BICD1, BTRC, C15orf40, C2CD3, CA13, CACNA2D1, CACNA2D2, CALD1, CALM2, CAPN2, CCDC50, CCDC57, CCR8, CD276, CD44, CD55, CDC42BPB, CDC42EP4, CDHR1, CELSR1, CENPT, CGA, CHORDC1, CHST2, CITED2,
CIZ1, CLDN4, CLUH, CMIP, COL6A1, CRACD, CSRP1, CSTF2T, CTPS1, CTTN, DDX17, DGCR2, DGCR8, DHCR24, DHX9, DIAPH3, DNAJC11, DNMT3L, DPPA3, DSC2, DSG2, DST, DVL3, ECHDC2, EFR3B,
EIF4G2, ENTPD1, EPPK1, ETS1, FABP5, FAM107B, FAM157A, FAT1, FER, FLNC, FMN1, FRAT2, FUBP1, FUS, GINS3, GJA1, GOLM2, GSR, H1-10, HEG1, HERC2, HMGB1, HNRNPA2B1, HNRNPD, HNRNPDL,
HNRNPH2, HNRNPM, HNRNPR, HNRNPU, HS3ST3A1, HSPA8, HSPE1, IFI16, IGF2R, IGSF3, ILF3, IQGAP3, ITGAV, ITGB5, KAZN, KCNC3, KIF1A, KLF4, KRAS, KRT18, KRT8, L1CAM, LAMA3, LENG8, LMBR1,
LPP, LRP2, LSS, LYPD3, MAN1C1, MARCHF8, MARCKSL1, MAVS, MCM3, MCM7, METTL21A, MFSD12, MIDN, MKI67, MOB1A, MRTFB, MTAP, MUC4, MX1, MYO1B, MYOF, NASP, NATD1, NBPF8, NBPF9,
NCOA1, NDFIP1, NDST1, NIPAL1, NLRC5, NPTN, NR4A1, NRP2, ODC1, OLR1, PALLD, PAQR3, PATJ, PDLIM5, PDPN, PFKP, PITPNC1, PKD1P6, PLEKHG1, PLXNA2, PLXNB3, PMEPA1, POF1B, POLA1, POLE,
PPP1R9A, PROM1, PTGES, PTPN12, PTPRH, PVR, PYGB, RAB15, RABGGTB, RAP2B, RAPGEF1, RASSF8, RBBP7, RBM3, RNASE10, RP11-192H23.4, RP11-226E21.4, RP11-313J2.1, RPTOR, RPUSD1, SAMD4B, SERPINB9, SERPINE1, SHMT1, SLC12A3,
SLC38A1, SLC38A10, SLC38A9, SLC46A1, SLC66A2, SLC6A19, SLC6A20, SLC6A8, SLC7A2, SLC9A3, SMS, SPTBN1, SQSTM1, SRPK3, SRRT, SRSF1, SRSF7, SRXN1, SSU72, ST6GAL1, STAG1, STK35, STS, SUSD5, TAGLN2,
TARDBP, TBCD, TMPO, TP53INP2, TRIM2, TRIO, TSPAN14, TUBA1B, TUBA1C, TUBB, TUBB2A, TUBB3, TUBB4B, UPP1, USP13, USP53, UST, UTRN, VWA1, WASH5P, WASL, WWC1, ZBTB40, ZNF292, ZNF770

Down-regulated or lower (250):
GOLGA2, RPL8, SCD, SEC23B, TMEM64, ATP1A3, COPB2, ACBD3, RGS10, FAM162A, REEP6, ADA2, ANXA6, RPS3, F11R, PJA2, F2RL1, GAPDH, HBS1L, RAB11FIP1, COPZ1, KDM5B, JADE1, MOGAT3, DDT,
RPLP0, SRP54, PROCR, CPT1A, RPL26, ENO2, SPTY2D1, AJUBA, MMP2, SCNN1A, PPDPF, SOX4, RPS4X, ARHGAP19, CERS4, SLC1A5, TALDO1, MORF4L2, NUPR1, ILRUN, AMOTL2, SEC24D, ARRDC4, POLR2A, PRKAB2,
RPS2, PRDX1, EIF3D, TMEM101, GCNT2, EML2, PTMA, RNF187, UFM1, GABARAPL1, PIK3CB, ARF4, POU5F1, CD70, SIPA1L2, GGA3, ARL1, PODXL, HSPG2, BSG, RPL17, CRMP1, HMOX1, ALDH18A1, PYCR1,
MYRF, SET, SLC31A1, FADS2, DPPA5, POLR3D, BTBD2, GPC2, USP28, FDFT1, PLD6, PLP1, HSPA5, GFPT1, SLC39A4, ATP6V1B1, ARPC3, RPL24, NUAK1, PIM1, CALU, COG3, ATP5PD, CHP1, RPS2P5,
MTRNR2L12, FABP7, AARS1, ALDH7A1, ALDH2, P4HA1, CUL7, SUCO, SRPRA, APEH, COPB1, NDUFV1, CCNB1IP1, GSS, PDIA4, MDM2, HES2, FDXR, LTBP4, EEF1A1, LATS2, SUSD2, MICB, FOXI3, LIMK2,
APLP1, PRRC2B, FXYD5, AHCYL1, CAVIN1, STOM, LSM4, AK3, ALDOA, AP1S1, SENP2, ELOVL5, GDF15, SERPINF1, HNRNPC, PGK1, KLF10, TNNI3, EEF2, SCML1, ACSS2, EIF3C, GOT1, RAB6A, RPL7A,
ATP5F1B, COPA, BLVRB, DAB2IP, P4HB, IDH2, RPA2, BCL2L1, ARF1, IFITM2, VAT1, ARFGAP1, MYCN, ALDOC, NRIP3, AFMID, SLC25A5, AGRN, NIPSNAP1, RASGRP2, GDPD2, TXNDC5, MRC2, RPS11, AKR1A1,
CGN, ARHGEF2, TKTL1, MAP1LC3C, LMAN1, PLEKHB2, IFITM1, PPP1R16B, YIPF2, MTRNR2L6, GPI, ACTA1, LGR4, RCN3, ATP6V1A, RCOR1, NR1D2, ASS1, COX7A2, WDHD1, AHNAK, SLC25A1, OSBP, COPG1, TRANK1,
ACADVL, IGFBP2, PEG3, MTRNR2L1, RPUSD3, VDAC2, CRABP2, DOCK6, RRM2B, RPS8, UQCRC2, EEF1G, NNT, MYC, CAPG, IQGAP2, SLC29A1, HSP90B1, BCAM, RPSA, PRRC1, TM7SF3, MTRNR2L8, EPRS1, PPFIA3,
RPS18, SEC31A, RPL13A, LIN28A, PDLIM1, PHC1, RPL32, GPX1, SARS1, JAG1, CHMP2A, RPL3, SLC4A7, TXNIP, TMF1, GPT2, PGPEP1, ATP6AP1, NLRP7, TRIM71, INPP5F, CCND1, SLC7A7, DTX4, SNRPA1
